Genes Up-Regulated In HD Grade 3 Markers In Human Frontal Lobe (HG-U133B) GSE3790
Mus musculus, Enrichr library HDSigDB Mouse 2021

Study: GSE3790
Set type: gene signatures collected for Huntington's disease research
Resource: https://www.hdinhd.org/

Genes (12):
Calhm6, Cp, Dtx3l, Galnt16, Hs3st3a1, Hs3st3b1, Itpripl2, Pkia, Rab12, Rnf144b, Slc14a1, Tdrd9
